VPS18
Homo sapiens, Harmonizome dataset CM4AI KOLF21J CRISPRi Gene Perturbation Atlas

vacuolar protein sorting 18 homolog (S. cerevisiae). Vesicle mediated protein sorting plays an important role in segregation of intracellular molecules into distinct organelles. Genetic studies in yeast have identified more than 40 vacuolar protein sorting (VPS) genes involved in vesicle transport to vacuoles. This gene encodes the human homolog of yeast class C Vps18 protein. The mammalian class C Vps proteins are predominantly associated with late endosomes/lysosomes, and like their yeast counterparts, may mediate vesicle trafficking steps in the endosome/lysosome pathway. [provided by RefSeq, Jul 2008] (NCBI Entrez Gene Database, 57617)

Set type: gene perturbation
Association: gene-gene perturbation associations by differential expression of gene A following perturbation of gene B
Measurement: gene expression by RNA-seq

Increased expression (342):
TXLNB, ADH1A, NEU4, NPY5R, LBP, GYPE, SIRT4, TAL2, PECAM1, CA7, GUCY2D, MDFIC, RPL3L, TDRD9, SLC28A3, TTLL8, C6orf58, SLC15A5, PJA2, PROKR1, SACK1C, EGFL6, NANOS3, HCRTR1, ZFP57,
NOXO1, FILIP1L, PKP1, RTN4, HES4, SERPINE1, DUSP15, KCNJ9, PTH2, MROH6, F2, MCOLN3, SPTB, NMUR2, IL18R1, PNLDC1, PMCH, PLA2G10, PANO1, NKD2, SGCG, RNASE1, FAM81B, HRC, HRG,
MAGOHB, ZNF488, CYP7A1, GRP, APIP, DTNA, NEUROG3, SHD, IDUA, HYDIN, MUC20, C1R, MRO, IL6R, MMP28, SLC37A2, CYP26A1, TSHZ1, APOA2, HLA-DPA1, PSD2, ALK, SPATA31G1, PGAP6, CPHXL2,
MYOCOS, TEPSIN, PLAAT3, SEPTIN5, GPAT3, SAPCD1, GPX2, PNLIPRP1, VGLL3, LDB3, RCVRN, NDUFB11, STX11, HJV, CARMIL3, KASH5, SPMAP1, CIMIP2C, CIMIP7, LITAFD, ANKRD42-DT, CSP2, PNMA8C, LOC124906010, CCDC194,
RHEX, H3-7, SEPTIN12, GARIN6, CHCT1, H4C2, MYZAP, LMNTD2, TMPRSS4, OR2A14, MSX1, CD48, LGALS7B, LTBP2, RPS14, ACHE, CCDC81, LRFN3, PCDHA1, PCDHA2, IL12RB1, ZNF436, PRB1, P2RY2, ZNF575,
BAZ2B, MYH15, TMPRSS9, TMEM190, TTR, GATA2, SYT15, PXDC1, ASIC3, STARD6, ARHGAP15, VCX3A, C7orf57, SPDYE16, PIWIL3, SCN7A, TSPO, PLVAP, CD36, KRT16, SYNPO, UBXN10, LYG2, THTPA, ATP10B,
VAV1, ANKRD65, ANKRD60, PF4, SIGLEC15, GABRB1, DCLK2, OR56A1, MR1, EFCAB12, ACE, OR9Q1, FBXO32, PCDHGB1, RIBC1, CCDC158, ESYT2, FNDC9, IDI2, LRRC43, KRTAP5-11, DNAJC13, SLC7A9, PCDHGA8, HCLS1,
CRHR2, GLB1L2, OR2F1, MS4A7, CDK20, DHH, CER1, MAOB, TEAD2, SPATA9, EPHA5, PCDHGA7, CAMK2A, MORN5, TMEM64, RPL3, FBP1, SERINC4, CD53, ALDH3B1, HSD17B1, GABRR1, CCDC27, C2CD4B, ZNF593,
ICAM4, PADI2, SDSL, C3orf49, ZNF319, TMEM156, MMP19, GOLGA8H, ZNF831, SYT5, DRC7, PATL2, GOLGA8T, INPP5B, ADAM21, MZB1, GALNT4, EIF4E1B, ZNF396, PPP6R2, IL34, MMP10, TAS2R41, LY6G6C, PYGM,
CCDC177, ANXA9, CLEC18A, OR11G2, SP140L, NUTM2B, ERVV-2, PRND, NUTM2E, CD177, PLGLB1, C11orf42, TRIM28, ARMCX6, SPRN, RORC, SDR42E1, CLPSL1, KMO, MFSD6L, KDR, TSLP, RBPJL, MARCHF5, EEF1A1,
RPS12, TXNDC9, POMT1, XRCC4, GOLGA2, FERMT2, COMMD5, CERS4, WHAMM, DIDO1, HACD4, TRAPPC2B, ASB18, TYW1, KAT2A, UFSP2, SLC47A1, KBTBD3, DSCAML1, ARHGEF25, COL6A3, ZNF318, SOCS3, KCNH5, RTKN,
TRIAP1, ZNF721, PDS5A, AAMP, ZNF611, FTL, KIAA0825, NPC2, TRAPPC6A, FAXC, BRD9, GPC6, WDHD1, PGLS, BCAP31, TIMM17B, SERPINB9, MED7, IFITM1, PMEL, CFDP1, PLPP1, PRDM14, CLU, ZNF607,
GSTP1, MAT2B, ZSCAN32, CTNND1, CUTA, CATSPER2, MAF1, ANK3, INTS5, RPS4X, TMEM178A, PIGB, OVOL2, PKHD1, FMN2, CHMP4B, DDB1, DDT, NOVA2, ACAP3, APELA, SELENOV, SPATA2L, ASB7, DOCK11,
MRPL20, RPS6, BAG1, ZNF813, RMC1, SRBD1, XIRP2, BRI3, IFT52, ATE1, VMP1, WBP2, CYP46A1, EEIG2, ERMARD, FBXL5, PABPC1L

Decreased expression (167):
GALNT16 DDX60L CUX2 APC2 RAF1 SLC15A3 PPIL6 TCAF1 RBP7 CAMTA2 RBBP9 FAM131B CYP19A1 WFDC10B PPP1R18 NME9 ZNF211 FBRSL1 CISD1 PIGQ PEAK1 ARL16 FBXW2 MYB TXNL1
GPX3 LRRC20 PMPCA CFAP300 FCHSD1 TMEM129 ZNF723 ZNF605 MARCHF11 PLEKHF2 HK1 MBD2 CLDND1 DSCAM KIF26B PRLR ILF3 RHBDD1 ZBTB49 WRN NETO2 TIPE3 ZNF827 STS ZNF713
PYM1 ZNF354C ENSA CCDC186 PIP5K1A PGM2L1 IPO8 PLEKHA1 PROKR2 SAMD10 IFT70A POU2F3 MAP6D1 YY2 ACTA2 ZNF524 TAFA1 MARCHF6 RGL4 PTGES3L ZNF597 EFNA1 MEDAG FSD2 S1PR5
PRRT3 SERF1A HEPHL1 TNS2 AMH HSD17B3 RGS11 CLNK SOWAHD SOX30 PLA2G4B RGN GRM2 TSHR ZNF879 CLPSL2 HFE ADGRD2 ZNF875 CCNYL1 ZNF580 GPR171 RAB8A OSER1 SORCS2
STX5 ZNF445 PNMA2 GRM1 WFIKKN1 NEB NREP PREPL LMBR1L TOR3A DDX42 NUP88 ADAR ATP5F1E STAG2 LATS1 KLHL22 MMD TCTN2 DNALI1 RASSF8 ACTN4 ZDHHC14 CCDC40 KCNK17
HSD11B1L SOCS5 THSD7A LIX1L IL20RB HNRNPD NATD1 FOXP1 LARP1 PHF13 ZNF616 KANK1 SMARCA4 CCDC24 EIF3B HEG1 PRICKLE3 METTL21A STARD8 H3C1 SAMM50 DSC3 KYNU RRP1 KLHDC8A
ANP32A SLFN5 RFESD KCNJ3 TCL1A PCDHB16 TNFSF12 SMAD9 IL1RAP SLC14A2 JAKMIP1 PDE1A MIEF2 CEP131 SLC23A1 RUNDC3A PSD3
